# BRD-K51575138_TPCA-1_HCC515_24_h_0.04_um

Organism: Homo sapiens
Source: Harmonizome dataset LINCS L1000 CMAP Signatures of Differentially Expressed Genes for Small Molecules
Set type: small molecule perturbation
Association: gene-small molecule associations by differential expression of gene following small molecule perturbation
Measurement: gene expression by L1000 assay

Increased expression (25):
- 1060P11.3
- C2CD5 (C2 calcium dependent domain containing 5)
- CITED2 (Cbp/p300 interacting transactivator with ED-rich tail 2)
- DST (dystonin)
- EGR1 (early growth response 1)
- FTH1 (ferritin heavy chain 1)
- FZD7 (frizzled class receptor 7)
- H2BC8 (H2B clustered histone 8)
- IFI44 (interferon induced protein 44)
- IRS2 (insulin receptor substrate 2)
- KCNJ15 (potassium inwardly rectifying channel subfamily J member 15)
- KRT15 (keratin 15)
- LY6E (lymphocyte antigen 6 family member E)
- MT1M (metallothionein 1M)
- MT1X (metallothionein 1X)
- NIBAN1 (niban apoptosis regulator 1)
- NNMT (nicotinamide N-methyltransferase)
- PLAAT4 (phospholipase A and acyltransferase 4)
- SCGB2A2 (secretoglobin family 2A member 2)
- SLC24A3 (solute carrier family 24 member 3)
- SPRED2 (sprouty related EVH1 domain containing 2)
- STC2 (stanniocalcin 2)
- TSPYL5 (TSPY like 5)
- TXNIP (thioredoxin interacting protein)
- VTCN1 (V-set domain containing T cell activation inhibitor 1)

Decreased expression (39):
ABCA8, ALAS2, CA1, CA2, CD47, CD69, CLCA1, DACH1, DCN, DNAJB6, DSC2, GCNT3, GOLT1B, HEY1, IGFBP3, IGHM, KCNMA1, LAPTM4B, LUM, MOXD1, MTUS1, MUC2, NEAT1, OLFM4, PLA2G2A,
PLAU, PNP, PON2, PPIC, ROBO1, SNCA, SPINK1, SST, STAB1, TFF1, TM4SF1, TOX3, TRAM1, VDAC1
